Organism: Homo sapiens
Source: Enrichr library LINCS L1000 Chem Pert
Set type: genes differentially expressed after treatment with a drug or compound
Resource: https://clue.io/

Up-regulated or higher (23):
- ABLIM1 (actin binding LIM protein 1)
- ADAM10 (ADAM metallopeptidase domain 10)
- AMT (aminomethyltransferase)
- AMZ2 (archaelysin family metallopeptidase 2)
- ARHGAP28 (Rho GTPase activating protein 28)
- ARID4B (AT-rich interaction domain 4B)
- BZW1 (basic leucine zipper and W2 domains 1)
- C2orf72 (chromosome 2 open reading frame 72)
- CA12 (carbonic anhydrase 12)
- CCNH (cyclin H)
- CEP57 (centrosomal protein 57)
- CHD3 (chromodomain helicase DNA binding protein 3)
- CXCR3 (C-X-C motif chemokine receptor 3)
- EPHA3 (EPH receptor A3)
- EYA2 (EYA transcriptional coactivator and phosphatase 2)
- FAM234B (family with sequence similarity 234 member B)
- FLAD1 (flavin adenine dinucleotide synthetase 1)
- FUT9 (fucosyltransferase 9)
- IGFBP1 (insulin like growth factor binding protein 1)
- NAXD (NAD(P)HX dehydratase)
- NOTCH1 (notch receptor 1)
- PRY (PTPN13 like Y-linked)
- SOX11 (SRY-box transcription factor 11)

Down-regulated or lower (18):
AAK1, CACNA1I, DTNB, FAM53B, HSPG2, HUNK, HUS1, IFT81, KIAA0509, KRT31, L1CAM, NOS2, NPAS1, NR2E3, PRPF18, PVR, SMC3, TACC2

Gene list: CPC019 VCAP 6H-BRD-K82092559-10.0
